BACE1
Homo sapiens, Harmonizome dataset LINCS L1000 CMAP CRISPR Knockout Consensus Signatures

beta-site APP-cleaving enzyme 1. Cerebral deposition of amyloid beta peptide is an early and critical feature of Alzheimer's disease. Amyloid beta peptide is generated by proteolytic cleavage of amyloid precursor protein (APP) by two proteases, one of which is the protein encoded by this gene. The encoded protein, a member of the peptidase A1 protein family, is a type I integral membrane glycoprotein and aspartic protease that is found mainly in the Golgi. Multiple transcript variants encoding different isoforms have been described for this gene. [provided by RefSeq, May 2011] (NCBI Entrez Gene Database, 23621)

Link: https://ncbi.nlm.nih.gov/gene/23621
Set type: gene perturbation
Association: gene-gene associations by differential expression of gene A following perturbation of gene B
Measurement: gene expression by L1000 assay

Increased expression (250):
C3, GNAS, CFI, TM4SF1, TNFSF10, GABRP, XPO7, A2M, XIC, TGM2, KRT15, IFI44L, CXCL14, SERPINA1, ALB, IFI27, LGALS13, LY6E, CFB, TIMP1, LAMP5, DPYD, CP, KRT6A, KRT5,
ALDH1A1, ZNF512B, PNMA8A, ABLIM1, KRT14, LMO2, IGF1, FXYD5, FGG, LGALS1, C7, SFRP1, SPRED2, HLA-DQA1, CIAPIN1, PDZD2, C4BPA, NR2F2, DHCR24, ASPN, LPAR6, SERPINF1, MGP, ST6GAL1, SERPINA5,
SFRP4, MT1E, SLC35G2, CASP10, HMGCS1, COPS7A, NID1, ARID4A, CD93, IFIT1, KCTD12, PDGFD, TMT1A, APOH, PTN, MUC16, SCNN1A, PROM1, FRZB, TFPI, HOPX, ELP1, GSTA1, TMEM255A, CHI3L1,
RARRES1, C1S, FBLN5, MAOB, SCD, PLAAT4, MYH11, IFI44, GIMAP6, PDZK1IP1, JCHAIN, TFAP2C, FGB, SLCO1B3, C1RL, MSLN, DIPK1A, C1R, WT1, RGS5, USP6NL, VTCN1, CD14, CES1, TRIM14,
C1QB, AQP3, ARHGDIB, NDNF, PNMA2, KIF20A, KRT7, ISLR, EPAS1, LAPTM4B, KYNU, NR2F1, PTGER4, SLC34A2, PTCH1, OAS2, DPYSL3, IFI16, MS4A4A, OAS3, S100A8, SLPI, TRIM22, KRT6B, ANPEP,
MARCKSL1, CYP4B1, PDGFRA, DOCK4, PRKCA, HEATR1, SUB1, RNASE1, TACSTD2, TCTA, CYB561, COL10A1, SERPINA3, TNS3, EDN3, SERPINB9, KMO, RSAD2, SNX10, ITIH2, PLSCR4, IGFBP1, ACOX2, LOC283683, IFIT3,
RAPGEF5, PLLP, CSGALNACT1, MMP7, PON3, S100A2, TMEM204, FGA, MX1, OSMR, GPRC5A, F2R, MPZL2, SORL1, ESR1, CANT1, SPARCL1, IRAK1, LDB2, PI3, CX3CL1, KDR, SPAG16, TSPYL5, ABCB1,
DCN, PTDSS1, BICC1, GSPT2, SKP2, EFNA5, CCR2, CRYBG1, POLE2, ADGRF5, ADGRG1, PMM2, HCLS1, APOD, CCDC47, OXA1L, ALDH1A2, AKAP7, C1QA, SEL1L3, KRT13, NFIB, TRIP13, GSTA4, PLS3,
SLC47A1, LSP1, FABP1, ORM1, EHD3, RBM3, OGN, SPRR1B, LAMB1, MFNG, MT1M, SPINK5, MTMR11, TGFBR3, SGK1, TSPAN13, UGT2B28, ABCA8, FABP7, KANK1, ADGRL2, HYAL1, SORBS2, CYP2B6, RNPS1,
CTSS, HNMT, PPP2R2B, OSBPL3, BRINP3, EPHB3, C2CD5, SERPINA6, SNX1, INTS9, UFM1, PDLIM2, GIMAP4, IL18, UBE2J1, MX2, SAA4, LAPTM5, BST2, SDC1, PRDX1, UGT2A3, SERPIND1, SPOCK2, ENG

Decreased expression (250):
WSB1 CA2 CHAC1 ACKR3 TNNT1 CXCL3 ZBTB18 RPS4Y1 CEMIP S100P RTN2 TGIF1 FOSL1 AUTS2 BMP2 ZIC1 IRS2 YBX3 VEGFA MXI1 ATF3 SERPINB8 TFF1 HOXB6 RYBP
TUBB2A EDN1 PTP4A1 CAB39 SLC16A6 MGAM CXCL8 ASNS EFNB2 CPA3 CD9 NQO1 TFDP2 EGR3 ANXA3 CD55 GSK3B SLCO4A1 G0S2 CXCL13 RRAGD LYST ODC1 MCUR1 ACTC1
ABHD5 BIRC2 RCAN1 LGALS4 CST7 TPD52L1 NAMPT NR4A2 GBA1LP H1-2 GULP1 RELB BUD31 CXCL1 CNPY3 APOLD1 GPR37 COL1A2 DDIT3 ACOT7 ARG1 KDM5D CGGBP1 AREG TTN
CALB1 EGR1 STUB1 MYBPC1 ENPP4 DCT PLCB4 ICA1 OGA MAP7 TESC PALLD STK39 GALNT7 MLF1 SEPTIN11 HIVEP2 EIF1AY SLC25A46 RAB13 DSP HSPA1A ANO10 TOB1 SRPK2
ADAM9 HK2 TFF3 CNOT4 DST MYRF CTSG H2AC14 ERBB4 CEBPG INSL3 DMTF1 TRIP12 DES ZNF586 ATP6V1D KDM5A SLC35F2 RNASE3 ABCA5 LRRN3 ZNF91 SLC38A1 TCN1 EREG
MTCL1 STC2 CST1 PRR4 TBC1D15 DEFA4 CST4 CCKBR TMEM14B UCP2 CD19 MMP3 MMP8 VEGFC PER1 ENOPH1 CAPN3 SLC14A1 CDKN1A UBE2E3 ACTA1 ORC4 SLC16A1 CAPZA2 FOXF1
THAP9-AS1 ZNF165 FGFR1 PCNA TRAPPC2L AKAP9 GBE1 LRRC1 SH3BGR PRB1 PTPN22 HILPDA MAP1LC3B SLC19A2 CXCL2 MAP1A NMD3 GADD45G ETNPPL FGGY PRP4K COX7A2L ZMYM2 SLC38A2 TXNIP
PRB4 H2AC13 WAC PRB3 AAMDC STATH P4HA1 TBC1D16 FZD5 SLC12A2 CSRP2 TNFRSF12A HOMER3 RNASE2 ELANE HNRNPL ANKZF1 PLOD2 LTBP1 PLPP3 ATP6V1F SPATS2L HES1 CYTL1 CD36
CREG1 ANGPTL4 GALNS GPR88 AMDHD2 HBD NUCB2 CHD7 RCHY1 PLP1 CORO1C INHBB COL2A1 CAMP SUPV3L1 ZNF430 CFD NTS SNAP25 SOX9 FUT9 CITED2 GPER1 AGO3 MDM2
ATP1A2 EIF5 EAPP CLC GJA1 CACNA1A PLIN2 C14orf132 EPHB6 RRAGC EVI2A HIGD1A LYPLA1 ST6GALNAC2 MMP12 HEBP2 PAX5 ZNF331 HBEGF PGGHG SDC4 CEACAM8 CCNE1 BCL2A1 GM2A
